Organism: Homo sapiens
Source: Harmonizome dataset DeepCoverMOA Drug Mechanisms of Action
Set type: drug perturbation
Association: gene-small molecule associations by differential expression of gene following small molecule perturbation
Measurement: protein expression by mass spectrometry

High expression (100):
TMEM59, APOB, NDFIP1, LRP10, NBR1, NDFIP2, APOE, ITM2C, IFNGR1, TNFRSF10D, ITM2B, HMGCR, PDCD4, UNC80, TAX1BP1, TNFRSF10B, CLK1, SPINT2, RNF149, PSAP, OPTN, CCDC127, SERINC3, FDFT1, SCD,
PLD3, ACVR1B, TM7SF2, SLC38A2, GRN, F5, FGFBP1, BMPR1B, MAP1LC3B2, NCOA4, BTBD3, TRIM2, ACSS2, APP, APLP2, SQLE, MFGE8, MSMO1, FBXL20, CCDC158, PTPRS, CDKN1A, SDCBP, LSS, BMPR1A,
BMERB1, ADGRG6, HMGCS1, CALCOCO2, IFRD1, IDI1, CD63, CLK4, LMBRD1, PBXIP1, FBXL8, CALCOCO1, GDF15, HGFAC, SLFN5, TMT1A, UGCG, ACSF2, LAMB2, SQSTM1, AXL, SERINC1, CLDN3, LDLR, SPPL2B,
SYTL1, PRSS8, DDR1, PCK2, DHCR7, VEZT, MVK, AREG, COL14A1, TGFBR1, OSMR, PTPRF, LPIN1, HSD17B7, FN1, BRD9, NEO1, H1-10, MTHFR, HBA1, ADIPOR1, COQ8A, PTPRU, TPRG1L, FBRSL1

Low expression (100):
- GMNN (geminin DNA replication inhibitor)
- KIF18B (kinesin family member 18B)
- RRM2 (ribonucleotide reductase regulatory subunit M2)
- CDC20 (cell division cycle 20)
- DUOX1 (dual oxidase 1)
- CCNA2 (cyclin A2)
- PCLAF (PCNA clamp associated factor)
- PTTG1 (PTTG1 regulator of sister chromatid separation, securin)
- ARHGAP19 (Rho GTPase activating protein 19)
- KLHL21 (kelch like family member 21)
- KIF22 (kinesin family member 22)
- CCNB1 (cyclin B1)
- MCM8 (minichromosome maintenance 8 homologous recombination repair factor)
- ANLN (anillin, actin binding protein)
- DTL (denticleless E3 ubiquitin protein ligase adapter)
- PIMREG (PICALM interacting mitotic regulator)
- LRRC58 (leucine rich repeat containing 58)
- TK1 (thymidine kinase 1)
- BUB1 (BUB1 mitotic checkpoint serine/threonine kinase)
- CDCA5 (cell division cycle associated 5)
- CLSPN (claspin)
- DEPDC1B (DEP domain containing 1B)
- GTSE1 (G2 and S-phase expressed 1)
- PLK1 (polo like kinase 1)
- DONSON (DNA replication fork stabilization factor DONSON)
- UBE2T (ubiquitin conjugating enzyme E2 T)
- TPX2 (TPX2 microtubule nucleation factor)
- DEPDC1 (DEP domain containing 1)
- RPS6KA4 (ribosomal protein S6 kinase A4)
- MCM10 (minichromosome maintenance 10 replication initiation factor)
- TACC3 (transforming acidic coiled-coil containing protein 3)
- SKP2 (S-phase kinase associated protein 2)
- CDC7 (cell division cycle 7)
- UBE2C (ubiquitin conjugating enzyme E2 C)
- BUB1B (BUB1 mitotic checkpoint serine/threonine kinase B)
- RAD51 (RAD51 recombinase)
- STIL (STIL centriolar assembly protein)
- CDCA2 (cell division cycle associated 2)
- SLBP (stem-loop histone mRNA binding protein)
- MELK (maternal embryonic leucine zipper kinase)
- ZMYND19 (zinc finger MYND-type containing 19)
- TOP2A (DNA topoisomerase II alpha)
- EXO1 (exonuclease 1)
- AURKA (aurora kinase A)
- KNSTRN (kinetochore localized astrin (SPAG5) binding protein)
- UBE2S (ubiquitin conjugating enzyme E2 S)
- DLGAP5 (DLG associated protein 5)
- BARD1 (BRCA1 associated RING domain 1)
- CCNB2 (cyclin B2)
- HMMR (hyaluronan mediated motility receptor)
- CDC6 (cell division cycle 6)
- SACK1D (scaffolding CK1 anchoring protein D)
- TYMS (thymidylate synthetase)
- KNL1 (kinetochore scaffold 1)
- KIF11 (kinesin family member 11)
- RAD54B (RAD54 homolog B)
- ZWINT (ZW10 interacting kinetochore protein)
- CENPP (centromere protein P)
- SPDL1 (spindle apparatus coiled-coil protein 1)
- OBI1 (ORC ubiquitin ligase 1)
- PMS1 (PMS1 homolog 1, mismatch repair system component)
- MLPH (melanophilin)
- SASS6 (SAS-6 centriolar assembly protein)
- USP37 (ubiquitin specific peptidase 37)
- SGO2 (shugoshin 2)
- AMD1 (adenosylmethionine decarboxylase 1)
- CDCA7 (cell division cycle associated 7)
- SYTL3 (synaptotagmin like 3)
- GCH1 (GTP cyclohydrolase 1)
- SMTN (smoothelin)
- TTK (TTK protein kinase)
- ECT2 (epithelial cell transforming 2)
- PPRC1 (PPARG related coactivator 1)
- ATAD2 (ATPase family AAA domain containing 2)
- SAPCD2 (suppressor APC domain containing 2)
- KIF20B (kinesin family member 20B)
- CDKN3 (cyclin dependent kinase inhibitor 3)
- FBXO5 (F-box protein 5)
- RAD51AP1 (RAD51 associated protein 1)
- SHCBP1 (SHC binding and spindle associated 1)
- UCK2 (uridine-cytidine kinase 2)
- NET1 (neuroepithelial cell transforming 1)
- UHRF1 (ubiquitin like with PHD and ring finger domains 1)
- STARD7 (StAR related lipid transfer domain containing 7)
- CHEK1 (checkpoint kinase 1)
- PABPC1 (poly(A) binding protein cytoplasmic 1)
- DEPDC7 (DEP domain containing 7)
- TCF3 (transcription factor 3)
- MAP3K9 (mitogen-activated protein kinase kinase kinase 9)
- H1-4 (H1.4 linker histone, cluster member)
- PRELID3B (PRELI domain containing 3B)
- KIFC1 (kinesin family member C1)
- SKA2 (spindle and kinetochore associated complex subunit 2)
- CDC123 (cell division cycle 123)
- PRICKLE3 (prickle planar cell polarity protein 3)
- TPGS1 (tubulin polyglutamylase complex subunit 1)
- ZCCHC2 (zinc finger CCHC-type containing 2)
- CPAP (centrosome assembly and centriole elongation protein)
- ODC1 (ornithine decarboxylase 1)
- HELLS (helicase, lymphoid specific)

Gene set: Sunitinib
A pyrrole that has formula C22H27FN4O2. (Chemical Entities of Biological Interest Ontology, CHEBI_38940)
Link: https://pubchem.ncbi.nlm.nih.gov/compound/5329102
